Organism: Mus musculus
Source: Enrichr library RNAseq Automatic GEO Signatures Mouse
Set type: genes differentially expressed between conditions of a GEO RNA-seq study

Up-regulated or higher (250):
2610021A01Rik, Abhd3, Adcyap1, Agk, Ahsa2, Amd2, Anxa6, Ap3m1-ps, Aqp4, Arpc3, Asnsd1, Atp5me, Bbs7, Bdnf, Btbd1, C1qa, Calm3, Calr, Cavin3, Cbln2, Ccng1, Ccng2, Cdc7, Cdk2ap1rt, Cnpy4,
Coq2, Creb5, Csnk2a1-ps3, Diaph3, Dio2, Dmac1, Dnah14, Dpm3, Dstn, Dusp4, Dusp6, Dynlt1a, E030037K01Rik, Ebp, Ebpl, Eef1b2, Elof1, Fabp7, Fam114a2, Fam174b, Fcrl2, Folh1, Fosl2, Fsaf1, Gadd45a,
Gadd45b, Glra3, Gm10045, Gm10175, Gm10221, Gm10240, Gm10243, Gm13192, Gm13233, Gm13370, Gm13394, Gm13456, Gm14434, Gm15500, Gm17538, GM20390, Gm20458, GM20499, Gm3373, Gm3512, Gm3555, Gm4294, Gm43008, Gm4366, Gm4724,
Gm4734, Gm5844, Gm6210, Gm6311, Gm6576, Gm7293, Gm7334, Gm7536, Gm7964, Gm7984, Gm8186, Gm8326, Gm8355, Gm9797, Gm9843, Gng11, Gskip, Gsta4, H2ac13, H2ac25, H2bc26, H2bc7, H3c7, H4c16, H4c9,
Hax1, Homer1, Hopx, Hsd11b1, Hspa5, Hspa8, Idi1-ps1, Ift70a2, Kat8, Kctd4, Kpna2rt, Lipa, Lnx1, Lsm11, Mas1, Mcub, Med23, Medag, Mettl15, Mfge8, Mmp14, Mrpl21, Mrpl46, Mrpl48-ps, Mrpl55,
Mrps12, Mrto4, Mtfp1, Mtres1, Myl6, Naaa, Ndufaf4, Ndufs7, Nedd8, Nmrk1, Nnat, Nptx2, Nrip3, Nrn1, Nup54, Ostc, Pagr1a, Pam16, Pcdhb7, Pcna-ps2, Pcsk1, Pdia4, Pim1, Plat, Polr1d,
Pomc, Pop4, Ppp1r3c, Prc1, Prkg2, Psmd8, Ptma, Pts, Rack1, Ramac, Rce1, Rgs5, Rnaset2a, Rnd1, Rnd3, Rnf225, Rpl10, Rpl10a-ps1, Rpl12, Rpl13, Rpl13a, Rpl14, Rpl17, Rpl17-ps8, Rpl21,
Rpl23, Rpl3-ps1, Rpl34, Rpl35a-ps2, Rpl35a-ps3, Rpl35a-ps4, Rpl35a-ps6, Rpl35rt, Rpl36a, Rpl37, Rpl41, Rpl5, Rplp1rt, Rps10, Rps12-ps3, Rps12-ps4, Rps24, Rps27rt, Rps28, Rps29, Rps3, Rps7-ps3, Rps8, Rpsa-ps10, Rtcb,
Rtraf, Sac3d1, Samd15, Sat1, Saxo2, Scarb2, Sdad1, Sdf2l1, Sec61b, Septin11, Sft2d1rt, Slco1c1, Sparcl1, Spidr, Srrt, Stbd1, Taf5, Tbca, Tfpi, Tm4sf1, Tmem11, Tmem258, Tmsb4x, Tnc, Tnfrsf12a,
Tomm5, Trex1, Trmt112-ps2, Trmt61a, Tspo, Tubb2a, Txnl4a, Tzmp1, Ubb, Ublcp1, Uqcr10, Uqcr11, Uqcrh, Use1, Vip, Vsir, Vxn, Wdr74, Xlr4c, Ywhaq-ps3, Zfas1, Zfp101, Zfp867, Zfp993, Zrsr2-ps1

Down-regulated or lower (250):
Or51ab3 Epop Zfp628 Diaph2 Luc7l2 Adamts3 Cdr1 Evpl Crtc1 Hif3a Spr-ps1 Dscaml1 Hipk4 Wasf2 Dhrs7l Ms4a6d Gm26937 Gm2606 Bcl11b Scaf1 Dbp Pitpnm2 Foxg1 Ly6m Gm14735
Ankrd63 Gm16425 Slc9a1 Adcy5 Gm14121 Upb1 Pcnx3 Ccdc187 Nlgn2 Nkain1 Gm6480 Prrt1 Oacyl Gm37102 Gm10222 Adgrb2 Hdac7 Hsd3b2 Gm10157 Setd1b Pcdha1 Gm11960 Foxo6 Lrrc75b Trim62
Abhd2 Erdr1x Prrc2a Smok4a Pik3c2b Micall1 Ankrd13b Wnk2 Vmn1r58 Whrn Gm14719 Zfhx2 Cacng4 Shank3 Sp2 Nrxn2 Gm15737 Hcn2 Amd-ps4 Mllt6 Sf3b4 Hs6st3 Shisa7 Pde10a Tctn1
Lmtk3 Nova2 Sgk1 Gm3200 Grm4 Gm17709 Bahcc1 Dynlt1c Klhl34 Whamm Cfap74 Atn1 RP24-156K15.3 Cacna2d4 Msi1 Wdr72 Cited4 Lrrc10b Syndig1l Gapdh Adra2b Slc25a23 Rgma Bicdl1 H3c2
Tnk2 Bicra Ahdc1 Gm42785 Brsk1 Zfp488 Neurl1b Potefam3a Gm5316 Htr6 Ube2v1 Gm5784 Ncor2 Vwa5b2 Or2v1 Rpl21-ps15 Cpeb1 Gm43540 Ppp1r1b Zfhx3 Actn2 Oprk1 Wipf3 Gm4691 Gm15812
Rps4l Srcap Gm37601 Fut2 Grk1 Inf2 Pi15 Apex2 Itga5 Plekha6 Tspan18 Vasn Nr1d1 Lrtm2 Hrh3 Prob1 Triml1 Klf16 Nrgn Scn4b Cd4 Slc5a12 Foxk1 Smarca5-ps Gm9762
Gm10359 Gm9211 Kcnh4 Scrt1 Casp4 Gm12671 Ppargc1b Cd200l1 Garem2 Zfpm1 Wiz Cpne9 Rpl17-ps10 Rasd2 Gm6641 Gng7 Gm28362 Per1 Obscn Wdtc1 Tnrc18 Dlgap3 Scube3 Ajm1 Panx2
Epb41 Serpina10 Ttbk1 Gapdhrt2 Onecut2 Skint4 Gm28661 Agap2 Cntfr Prx Gm43655 Gm43552 Mt2 Cpne5 Bhlhe41 Sox1 Gse1 Zmiz2 Arnt2 Fbxl16 Fam222a C2cd2l Lipo3 Mfrp Gm12033
Flrt1 Mcmdc2 Gm12879 Dhrs9 Usp36 Gm43498 Srebf2 Gm8956 Gm12537 Prr12 Hivep3 5530401A14Rik Gm45105 Zc3h3 Camta2 Gm13543 Plekhg5 Gm16523 Shank1 Setd1a Sipa1l3 Gm13722 Foxo1 Gm10406 Gm14760
Srrm4 Gm1043 Acd Zfp609 Gm45015 Scmh1 Rnf208 Git1 St8sia1 Arhgap33 Gm11839 Rasl10b Mrgprc2-ps Haus2 Cdk5r2 Rgs9 Ltbp4 Bcl9l Gm14267 Fus Prima1 Sox12 Ccno Speg Elfn2

Set: Ribosome Fragile Brain Cortex GSE140565 2
Study: GSE140565
